Gene set: GSE103122 0 V 1 PUROMYCIN HUMAN
Species: Homo sapiens
Database: Enrichr library RummaGEO DrugPerturbations 2025
Study: GSE103122
Set type: genes differentially expressed after treatment with a drug or compound
Resource: https://rummageo.com/

Up-regulated or higher (1537):
TTC8, IBTK, STN1, RIOK2, XRCC5, TMEM161B, FEZ2, ITGB4, SLC25A24, AP1AR, COMMD2, ARHGEF9, WDR36, SLC9A2, SPNS2, PTCD3, MBLAC2, GLT8D1, PINX1, TMEM256, SEC23A, HNRNPC, HSBP1, PACRGL, GPD1L,
ARSK, PGAP1, CMSS1, COX16, PTPMT1, TMEM106B, PTPN13, SNX14, PM20D1, MAD1L1, CERS1, GCGR, ETS2, GNPTAB, PRORP, FAM135A, SLC25A14, GCFC2, ANAPC5, NME2, FJX1, UQCRC2, AIMP1, NFKBIE, DMAC1,
ANKRD16, NAE1, ADH5, FAM117B, BBS5, COA7, RETSAT, KIAA1958, POLR3G, RPL36, TCEAL8, MCMBP, GABBR1, MTRR, EIF3I, MRPL24, APOE, NUP35, TOMM70, RRAGD, NPM1, PTDSS1, DNAJC10, TMEM35B, FAM199X,
ZNF519, MRPS7, RPS7, MED8, RPL37A, EEF1A1, KRT19, ARL5A, SNRPB2, GTF2E2, NARS2, CWF19L1, PACC1, HHEX, NME7, CASP6, DENND10, CCNG1, MRPS22, TAF1A, PSMB1, NLN, MIX23, TRMT10A, RIOK1,
RP9, UAP1, DARS1, SRPK2, TSEN2, PRPF31, ZNF433, USP40, CCDC138, POLG2, SETD4, ASIC4, TCEAL1, MTERF2, FUT4, GTF2H3, RPL32, KHK, LMO2, ZNF792, RPP40, LTA4H, RHEX, PGGT1B, RDH13,
N4BP3, MTHFD2L, CHCHD3, MYCBP2, MACROD1, TUBB2B, MRPL50, PHACTR2, DUS2, RPS23, FSD1L, KIF2A, ZNF112, RAB38, UBXN2A, ALG5, GTPBP4, WDR73, GLS2, ZSCAN9, TRMT11, POLR1H, ARMCX1, ERGIC2, TGFBR1,
CACYBP, KNOP1, FAM3C, TMX1, SLC39A8, NOL10, HDDC2, KIFC2, RASSF3, LARP1B, KPNA5, FAM229B, MAP4K3, FASTKD3, PRXL2A, PTP4A3, ACP3, PSMA4, HFM1, PNMA6A, GALE, USO1, PNO1, ZNF428, MTBP,
ZAR1, EVI2A, POLR2K, TXNDC5, ZNF625, RAB29, ZNF443, FKBP14, NR2F6, LNX1, G0S2, HRNR, ZDHHC6, MRPL20, ZNF565, TMCO1, METTL6, CERK, CARD9, WDR41, ZFYVE16, POGLUT2, CIAPIN1, MEMO1, RANBP6,
FABP3, TIMCC, GIPC1, RACK1, NIPSNAP2, PALS2, PPIL1, KLHL5, CAVIN2, MRPL11, DOK3, FILIP1L, SF3B6, NDUFAF7, PPP1R26, RPL7L1, TMEM123, GTF2H2C_2, DYNC2LI1, ARHGAP15, ELP2, RYK, RBM44, THOC1, LLPH,
DDX18, PTPN22, SIGLEC6, MTAP, RABGGTB, URI1, AGK, ARRB1, ATG16L1, DCUN1D5, ANXA2, GYG2, FGFBP3, ARPC1B, TMEM192, CTNNBL1, LARS1, TMX3, BMS1, ARHGEF6, ZNF35, TBC1D10C, KARS1, CNBP, METTL17,
DPY19L4, CIBAR1, PARG, RPS20, SLC25A43, MRPL54, RPL22L1, FDXACB1, GPD2, RPS24, RRP36, COX5B, PALM2AKAP2, TIMM17A, EXOSC7, HAUS7, P2RX1, FKBP11, SERPINF1, MTIF2, TRIM22, HSPA8, ECHDC1, PM20D2, IL27RA,
MCRIP2, RWDD4, NPM3, NUDT19, ANKRD46, NME6, FAM216A, CNPY2, THYN1, ATP5F1C, RABEPK, NUDCD1, LAPTM4B, SNAPC1, LSM1, ZNF559, SRPRB, NAA20, MLH3, STAP1, SLIRP, CITED1, INVS, CDK5RAP1, SAR1A,
SSR3, GRIK5, PAK1IP1, AQR, RUVBL1, ZNF260, CHPF, FANCL, RRP9, ANKRD26, ADARB1, DUSP2, PDCD6, HMGN1, PMS2, SLC30A5, PFKP, ATP8B2, WNT5B, MRPS25, NDUFAF5, FST, TNFRSF25, ACBD6, ANAPC13,
NCAPG, UBA2, CNOT7, CCDC43, ACOT13, M6PR, PRTFDC1, DDX56, MRPL33, PUS7, SAE1, G3BP1, RAB34, SPRY2, XPO4, PTH2R, TRMT6, TMSB10, CLNS1A, WDR43, IFNAR2, TBC1D19, RPL17-C18orf32, SAAL1, CSTF2,
TARBP1, EEF2KMT, SUV39H2, SLC25A46, EXD2, E2F5, UFM1, PCGF6, XRN2, ZNF823, SLC38A1, TUBAL3, HSPA14, ANAPC10, RPL34, OSBPL1A, GRID1, TMEM216, AUTS2, PARP6, MRPL30, EIF3E, LSM6, PDSS1, DNAJC2,
ERO1A, HEATR3, NUDT5, ENO1, SHLD3, VIM, PTK7, ZNF496, SFXN4, KCTD3, SEPTIN7, CAMK1, PEBP1, ZNF804A, CRACR2A, PON2, PANK1, ACTR8, TIGD4, CDC123, GLRX, METTL3, THUMPD1, RHOH, RMP64,
PPFIA3, GATAD1, SLC25A15, EIF3G, POLE3, COPS2, NOC3L, PEMT, POLR2B, GLRX2, ZNF48, DGKE, NDUFA5, ZMPSTE24, TIPE2, VAV1, SLC16A9, NGLY1, TUT4, TEAD3, DYRK2, EPB41L5, ANKRD10, GEMIN6, GALNT1,
TERT, ALDH3A2, SH3YL1, ANKRD50, DIABLO, MORN2, ILF2, PFDN5, UBE2N, ELAC1, TBL2, SLC25A13, KDELR2, AP3M2, ANO6, GNL3, SLC66A3, TOMM5, PES1, LMAN1, PSMA6, SIKE1, DIS3, ATRAID, B2M,
CD63, COMMD6, CBR1, ZNF589, NAP1L3, SHQ1, NDUFA10, DNAH14, BMAL2, SRFBP1, LRP12, ADORA2B, PARP8, DDX47, UQCC5, RANBP1, MREG, DCAF13, GON7, BBS4, IFT57, EIF3D, ZNF124, TSFM, NAB2,
SND1, RIOX2, SUB1, PARL, ARHGAP12, TRIM37, PEX13, STXBP5, MITD1, PPP4R1, TPMT, CRISP3, LTV1, SMIM19, COQ8A, RCHY1, EBNA1BP2, MAP10, SMU1, SLC39A6, ADAMTS10, XRCC6, ALDH2, SERF1A, CANX,
KIF7, CUTC, BRIX1, WDR4, ARL6, DUSP14, RPL26L1, SDAD1, NSUN2, PCYOX1, TTC38, SUGCT, SLC44A1, CCT2, C1orf226, UTP11, E2F6, ZNF30, MRPL47, TIMM22, RPL23, ZBTB38, EGFL7, RPS6KL1, GPN1,
PARD6B, ATP7B, MEF2C, SET, ACSM3, LCA5, COX7B, CEP83, PLCD1, SLC2A10, FUT8, RPS25, ZNF684, FUCA2, GORAB, MOCS3, RUSC2, MAPKAPK3, PDIA5, CNRIP1, GRAMD4, SLC18A2, SLC17A9, SUCLG1, RIOX1,
ZNF202, CCNC, TIMM21, PPP1R8, GPATCH2, PODXL2, LRRC56, PHF14, PSMD14, EMP3, CTTNBP2, ADSL, ZBTB24, DDX28, MAK16, ZFYVE9, MAP7D3, ALKBH3, MRPL41, INTS10, NOL7, PTGFRN, DNMT3B, PDCD2, TAC3,
ARL14EP, U2SURP, ARHGEF25, NKTR, TMEM14A, TRUB2, DTD1, AFG2B, CIAO2A, SLC30A9, USP46, PGBD1, INPP4B, SHLD2, NUP54, DUSP12, SLC25A21, TAF1D, MRPL1, FOXO3B, ZNF256, BOLA2B, TRAF5, BPNT1, PECR,
XPA, CAND2, TRIP6, MRPL51, RTCB, EBPL, PAIP1, PAICS, MRM3, CTNNB1, FER, NDUFAF1, CYP2R1, TMEM128, FYCO1, ZNF283, EEF1B2, TBC1D12, PCID2, PHF6, FDX1, EEF1E1, ZBTB6, UTP15, MPG,
GPR135, ITGB2, QPRT, CRYBG3, AASDHPPT, GOPC, TSTD1, CCNJ, LAMC1, CCDC102B, TEX10, SLPI, ERCC8, MRPL13, VDAC1, PHB1, RINL, PMS1, URB2, POGLUT1, UTP6, NSMAF, MRPS23, TXNRD1, RPL11,
HACD3, SNX18, LRRC40, TMEM126A, PTBP2, STOX1, RPUSD4, RPS6, CEBPZ, GCSH, SOAT1, NREP, SLC35F2, CDC23, HILPDA, ZFYVE28, ACOT2, GPN3, SHPK, PWP2, RANBP17, DTD2, NCK2, AHNAK, LSM8,
ZDHHC20, FLYWCH2, MNAT1, USP9Y, FZD9, KIAA1671, COPRS, FAM204A, VCPKMT, RBM34, POLR3F, USP44, UCHL3, PRDX4, NADK2, TBC1D4, PHF5A, AGPAT2, DNAJC19, LRRC59, ZNF235, MATCAP2, IFT52, PCDHB11, SNURF,
CAAP1, ADAT2, PEX3, RBIS, GPAM, RPE, GTF2H2C, APPL1, LRIG3, TRIM7, RPL26, STAU2, C12orf76, RXYLT1, TUBGCP5, RAB9B, MTERF1, ZNF195, TGDS, SEMA4C, ZNF527, CFAP418, RTKN2, UEVLD, NOL8,
PPP1R2, PA2G4, CA7, RASSF2, TRO, ACTN1, EIF2A, FKTN, POLR1B, NDC1, MARCHF1, LONRF1, COMMD10, SCN9A, UQCC4, POLR3E, SAMD8, SRP19, OBSL1, TXNDC17, TMED3, OSTC, HOMER1, FGF13, MANBA,
CYFIP1, CCDC152, APBA2, PPM1F, SERP1, EIF4A1, LPCAT2, ASPH, FAM174A, MGST2, SDHD, METTL8, TRMT10C, SNX6, MCCC2, WDR12, RPS15A, ADGRA3, B4GAT1, PIKFYVE, DFFB, IFNGR1, PDCL3, NUP62CL, ANGPT1,
ISY1-RAB43, GRSF1, OTUD6B, NIF3L1, MFSD8, STATH, TNFRSF12A, TAMALIN, CSF2RB, UGGT2, PDCD5, FBXO22, RUVBL2, SLC25A20, SNAPC5, POLR1F, CEP170, GAMT, NSMCE4A, LRRC8B, RBM8A, RMND1, HEXA, PLCE1, PUS7L,
CPA4, AKAP5, TOMM22, AMIGO2, ZNG1B, ATP8A1, BRMS1L, SLC4A7, ZBTB41, FAHD2B, CCDC112, MYO1G, PPA1, CPNE4, PPIH, ZNF26, BAG2, ABCE1, NDRG3, KRT13, TLCD5, ARMCX6, TMEM141, UTP18, RSL24D1,
ZNF205, ATP11A, AMACR, FUBP1, TRMT112, SUCLG2, IFT81, SLCO4A1, CCT6A, HPGD, JADE3, UNG, HMGN4, EIF2S1, SLC25A32, EXOSC1, CALM2, CASP4, TMEM198, LCP2, ENTR1, LRP8, C11orf21, GNPNAT1, SLC67A2,
TSPAN3, SSBP1, CDK2AP1, FAM169A, C3orf18, SLC37A3, ZNF516, ZRANB3, RRAS2, SCCPDH, SUCNR1, CPNE8, ZNF280C, PRDX1, DHX15, UBE2D1, SEH1L, ICAM2, CCNB1IP1, IGFBP7, FMO5, ATP5PB, ZNF711, FAM124B, C1QBP,
CDC42EP3, PWP1, MAP4K1, CATSPER1, NAA38, FBXO4, PGM3, IMPACT, KDSR, PAPSS1, MOCS1, DPM1, NOL11, AIMP2, PKIG, ATM, TNPO1, RAB31, SNX30, MRPL44, C8orf33, GMFB, XAGE2, NACA, TMA16,
ZNF334, RPL31, CYRIB, GAN, ZCCHC9, HMGB1, PALM, ZNF593, DIMT1, RECQL, AMT, TOM1L1, AKR1B10, TARS3, RBBP9, UBXN8, ZMAT3, NUDT15, KCTD15, MAOA, GTPBP8, COASY, SLC35D3, UTP4, WDR75,
SLC25A29, CASP3, CASS4, RYR3, SNRPE, MEST, PLXNC1, RHOBTB1, DPH5, ZNG1F, MICU3, PRMT1, GRPEL1, MAGOHB, WDR3, OSCP1, SMN1, ZNF263, MYB, LIMD2, COA5, CCNQ, POLR3B, TMEM165, WDR35,
CASD1, EXTL2, SDHB, CRISPLD1, SERF1B, CBFB, TSPAN6, FASTKD2, PAWR, ZSWIM7, SKIC3, TBCC, PALB2, SLC35A3, GLO1, ULK4, ZNF639, MALT1, SPRY1, CRBN, KRR1, TTC27, SNRPG, NUP133, ANAPC7,
RNF170, LIF, PRPSAP2, ZDHHC21, GDPD1, DBI, TIMM13, PFDN4, SMIM30, KCTD17, TFAM, FES, PLA2G12A, UBP1, TXNDC15, MCTP2, SMYD2, ITPRIPL1, EHD4, YARS2, LRPPRC, SLC25A12, ABL2, TMEM263, PARD3,
LDLRAD4, MON1A, CCT4, MRPS17, GPR65, TIMM10, CD93, BIK, COX6A1, UQCRH, ESPN, STARD3NL, B3GALNT2, ALKBH2, ABHD14A, ZZZ3, TMTC4, DNAJC7, ANKRD36C, NME1, PRRG1, C3orf80, DIPK1A, PRKACB, CERS4,
NUBPL, MRPL3, TASP1, VPS45, MATR3, MSANTD3-TMEFF1, MYL6B, OXNAD1, HES2, LDHB, RPL19, LRMDA, RBMX2, MRPL21, IFT46, PRKD3, RBM45, CLDN10, LAMB3, MIGA1, BEX3, DIXDC1, AQP11, MRPS21, DEPDC7,
ERLIN1, HMGN3, SCOC, FOCAD, CCDC50, ADAM22, SETMAR, SMIM15, ITGAV, NUP107, DFFA, CRYZ, TMED7, VPS33B, PIAS2, NT5DC3, HEMK1, THUMPD2, CTSE, ZNF697, DDX50, CLSTN3, TRIT1, ZNF551, NUDT2,
WWOX, BCCIP, HIGD1A, AGRP, FUOM, PRKRA, MDP1, GEMIN2, SMAD5, GNPDA2, TMEM126B, GAS6, TMED2, SMG8, PTPRC, NPR2, GCSAML, RPL21, WDR46, PPA2, PTPN2, NDUFA9, PCNX4, QTRT2, CYBA,
LRRC7, AIG1, TRPC1, PRKCI, GLMN, DHX35, ZFAND1, IL12RB2, TMEM237, DBN1, FAABTP, CCT3, GLRX3, PDCD2L, CDK6, NDUFAF6, PLPP6, BNIP1, FZD6, FNDC4, ATP5F1A, APTX, NLGN2, SNX5, DNAJC12,
RPS3A, TSR1, PIH1D2, BZW1, SLC8A3, GCHFR, TCEAL9, ZNF587B, DESI2, PPIL3, TCP1, DOCK2, DNAAF2, KDM1A, TATDN1, ZNF799, ATP11C, RPAP3, BDH2, AK2, CMTM6, ADSS2, NCBP2, UTP23, CHST3,
VPS18, OSGEPL1, EXT2, PRPF39, S100A4, SMYD3, ZPR1, RPS27L, RPS10, VAV3, MSH2, DDN, LYPLA1, MEIOB, TOMM40, TRMU, SURF6, CRYGD, RPP30, PLPP1, SYCP2L, NDUFAF4, TMEM177, MNS1, COQ10A,
HOOK2, NGDN, HINT3, PUM3, BOD1, UTP20, EIF2B3, RPUSD2, DNAL1, GTF2F2, FAM219B, DNAJA2, CD244, IFT56, TXNDC9, GPR171, ARTN, RRN3, COA1, DENND11, ZNF550, LIAS, NOP58, CHCHD6, RNF7,
AEBP2, MRPL46, SLC16A3, CRIM1, RAMAC, NKIRAS1, HSPA4, RNF130, ZNF74, MRPL35, PRXL2C, CENPV, RBAK-RBAKDN, IL18R1, ADO, EMILIN1, ACOT9, KBTBD6, SYT12, GIMAP6, FBXO21, POGK, NAA25, TWF1, ATAD1,
ATP13A3, TIMM8B, HPDL, ZNF286A, CCT5, PCCA, RPL7, ORMDL1, SDHAF3, ABT1, ZNF521, STK26, UBE2E1, DDX10, DUS4L, CORO1B, IGFBP4, ACAD11, DNAAF4, RHOC, UTRN, ENPP3, NEXN, KLHL23, CCDC102A,
SPATS2, MAGED2, DIPK1B, RPF2, MIPEP, PLIN5, TPSG1, PLA2G4A, MRPL40, CD84, GNAI3, HS2ST1, PTGER3, FLVCR1, DDX55, UBE2G2, NCOA3, TMEM97, AFMID, RBFA, GPER1, MAPKAPK5, UTP14A, ANKRD36B, RASGRP2,
TYW3, ORC6, NCF4, MCEE, GFM1, AGPAT5, CTSC, MRPS26, PNPT1, BORCS7, BIVM, ACTR3B, RNASEH1, NR2C2AP, ZNG1C, POLR1D, GNL2, PACSIN3, PJA1, WDR11, RRP1B, GRID2, RARS1, CPQ, DPY19L3,
DIS3L, SRP9, MIMS1, COPS4, QRSL1, SMIM10, LGALS7B, PAXBP1, ANAPC1, RHOBTB3, NDUFAF2, LOC102724023, MRPL19, NUDCD2, CHSY3, MRPS34, IDH3A, TMEM184C, EARS2, HSPB2, RPL10A, TMA7, IQCB1, NT5C, PWWP2B,
NDFIP2, MRPL32, SLC39A14, CROT, SINHCAF, ATP8B4, APH1B, COQ9, SORD, RPL41, STK32C, ZNF114, CPNE3, IPO5, SPTBN4, FAM89A, ATPSCKMT, SLC9A7, RPLP0, NANS, TRIAP1, GSDME, TNFRSF19, SF3A3, KIT,
SUCLA2, ZNF432, SACS, IRF6, CCDC59, ATP5MK, NIT2, IKBIP, DHX57, TMEM117, ITPR2, KCNQ5, SELENOH, TCEAL4, IMP4, NEK3, HPGDS, SYCP2, CSPP1, PRPF4, BCKDHB, SUPV3L1, EIF3M, TTC19, LRG1,
MORF4L2, MTX3, SUPT3H, MAGEH1, TAF4B, GNB4, MRPS14, CHKA, WASHC4, TBKBP1, TRAPPC13, NAA35, SPPL2A, ASDURF, GATD3, RBP5, PLIN2, CTDSPL2, ANKRD33B, SMIM11, RPS17, WDR70, RPSA, DCAF17, MRTO4,
TAF9, TULP4, LDLR, PDE6B, FKBP9, MRPL17, TRIM16, PDHB, RPL35, MFSD2A, PDK4, CYTIP, C5orf58, GPSM1, RPGRIP1L, PLCXD2, EEF1AKMT2, FYTTD1, CCT8, PRDX3, DERA, THEM4, ZC3H14, VPS25, GNG10,
INTS13, IL33R, DICER1, TMEM39A, RPS18, GRK3, PDIA6, ANKRD36, GNAI1, LMNB2, RSL1D1, SERPINA2, SLC39A10, SYNCRIP, BCLAF1, ODR4, GIMAP2, MIB1, SLC27A2, AIF1, CASP7, GPR174, CHEK1, PI4K2B, DDX20,
RNF149, DRC8, MED6, ZNF749, COMMD1, SGPP2, GUF1, NIP7, ANXA1, UBA5, PEX2, TP53I3, CTSS, FBXO45, METTL2B, IL7, FAM162A, MAPK15, RPL22, F2RL3, TMEM183A, ZBTB10, CXXC5, TCF7L2, GOLT1B,
RPL5, PDE3A, SRSF1, ARL3, PSMG1, SPCS3, MAGEF1, LDLRAD3, AK8, NOL4L, ORC4, C19orf12, TSPAN32, NUDT11, PRPF40A, BTBD1, RASA2, SLC25A33, DRAM1, TMEM218, DNAJC25, MCTS1, SCO2, MRPS35, NIFK,
ANKRD27, NFKB1, TP53RK, ACTL8, NMT2, TTC5, TMEM33, CISD1, USP13, COX18, UBE3D, RNF113A, PGRMC1, ZNF121, HLA-DRB3, PIWIL3, AHI1, CPXM1, ARFIP1, ZNF597, STMN3, DENND5A, COPB1, MTREX, FABP5,
MRPL58, NPRL3, LAP3, DNAJC24, ADPGK, SFT2D3, PDE4DIP, SYNJ2BP, EIF6, PEX11B, HSF2, HECA

Down-regulated or lower (850):
AAAS, AARS1, ABCA7, ABCG2, ABHD4, ACBD4, ACHE, ACIN1, ACO2, ACP2, ACSF3, ACSL6, ACTR1A, ADAR, ADCY8, ADD1, AFF1, AGO2, AGPAT1, AGPAT3, AGPAT4, AHSP, ALAS2, AMFR, AMPD3,
ANK1, ANKH, ANKLE1, ANKRD11, ANP32B, AP1B1, AP2A1, AP2A2, AP2B1, APEX2, APLP2, APOL6, APPL2, ARAF, ARF1, ARHGAP23, ARHGAP35, ARHGEF2, ARID3B, ARRB2, ARSG, ART4, ASB1, ASB6, ASCC2,
ASF1B, ASH2L, ASNS, ASXL1, ATF3, ATF6B, ATG13, ATG2A, ATG4D, ATG9A, ATOSB, ATP1A4, ATP6AP1, ATP6V0A1, ATP6V0C, ATXN1L, AURKB, B4GALT3, BAG6, BAZ2A, BCAM, BCL2L1, BEST3, BICRAL, BLOC1S1,
BMF, BPGM, BRD3, BRPF3, BSDC1, BSG, BTG2, BTRC, C11orf68, C19orf47, C21orf58, C2CD3, C6orf89, CA2, CALCOCO1, CALD1, CANT1, CAPN1, CARM1, CARS1, CASZ1, CBX7, CC2D1A, CCAR2, CCDC24,
CCDC71L, CCDC9, CCNDBP1, CCNF, CD59, CDC25B, CDC42EP4, CDCA8, CDIPT, CDK16, CDK19, CDK5RAP2, CDKN2D, CENPA, CENPM, CENPO, CENPT, CEP104, CEP89, CHORDC1, CHPF2, CIC, CIRSR, CIZ1, CLCN3,
CLCN6, CLCN7, CLEC16A, CLK3, CLPTM1, CMAS, CMKLR1, CMPK2, CNNM2, CNOT3, CNPPD1, CNTNAP1, COMT, CPEB4, CPSF7, CPTP, CR1, CR1L, CRAMP1, CRAT, CREBL2, CRKL, CROCC, CRTC2, CSNK2B,
CTCF, CTDSP1, CTDSP2, CTSB, CUX1, CYB561A3, CYB5R3, CYP4F3, CYSTM1, DAXX, DCAF15, DCAF7, DCTN3, DEDD, DEDD2, DENND1A, DHDDS, DHFR, DIAPH3, DIPK2A, DMTN, DNAJB2, DNM2, DOT1L, DPF2,
DPM2, DPP9, DSCAM, DYRK1B, DYSF, E2F2, E2F4, E2F8, EHBP1L1, EHD1, EIF2AK1, EIF4EBP2, ELF4, ELL, ELL2, ELOF1, EMC9, EMID1, ENDOD1, ENTPD5, EP300, EPB42, EPG5, EPN2, EPOR,
ERFE, ERMAP, ESPL1, EXOC3, EZH1, EZH2, F11R, FAM110A, FAM117A, FAM131A, FAM193A, FAM193B, FAM20B, FAM219A, FAM222B, FAM229A, FAM53C, FAM89B, FAXDC2, FBRS, FBXL20, FBXO48, FECH, FERMT3, FHDC1,
FKBP8, FLACC1, FLOT2, FLT3LG, FMNL3, FOXM1, FOXN3, FOXO3, FOXO4, FOXP1, FRMD4A, FRY, FURIN, FZD5, FZR1, GABARAP, GABARAPL1, GABARAPL2, GABPB2, GARIN4, GARRE1, GATA1, GCLC, GCNT2, GDE1,
GDI1, GDPD5, GGA3, GID4, GIGYF1, GLG1, GLMP, GMEB1, GMPR, GNA12, GNAS, GNB1, GNB2, GPBP1L1, GPCPD1, GPR137, GRAP2, GRB10, GRINA, GRK6, GSE1, GSK3A, GTPBP1, GTPBP2, GTSE1,
GYPB, GYPE, H1-0, H1-10, H2BC15, HAGH, HBA1, HBB, HBD, HBG2, HCFC1, HDAC5, HDAC6, HDGF, HECA, HECTD3, HECTD4, HERC3, HEXIM1, HGS, HIF1AN, HIPK1, HJURP, HMBS, HNRNPUL1,
HS1BP3, HSF1, HUWE1, IFT122, IGF2BP2, IGF2R, IKBKG, IL17RA, IL1R1, ILK, INCENP, INPP5K, INTS3, IP6K1, IPO13, IQGAP3, IRF1, IRF9, IRS2, IST1, ITM2B, ITM2C, ITPRIP, JADE1, JUND,
KATNB1, KCTD2, KDELR1, KDM2A, KDM4B, KDM4C, KDM5B, KDM7A, KEL, KHNYN, KIAA0513, KIAA0930, KIAA1191, KIF18B, KIF20B, KIF24, KIF2C, KIF4A, KIFC1, KLF13, KLF3, KLF6, KLHDC8A, KMT2B, KMT5A,
KMT5C, KPNA6, KREMEN1, KXD1, LARP1, LEPROT, LGALS9, LHX3, LMTK2, LNX2, LPIN2, LRP10, LRRC8A, LRRN2, LTB4R, LYPLA2, MADD, MAFG, MAN2A2, MANSC1, MAP2K3, MAP2K7, MAP3K11, MAP3K8, MAP4K4,
MAPK8IP3, MARCHF2, MARCHF3, MARCHF8, MARF1, MARK2, MARK3, MARS1, MAST3, MAU2, MAZ, MBNL2, MCOLN1, MCRS1, MECP2, MED12, MED25, MEF2D, MFAP3L, MFHAS1, MFN2, MFSD2B, MGLL, MICAL2, MICAL3,
MICU1, MIEN1, MINDY4, MINK1, MKNK2, MLXIP, MMAB, MMP24OS, MOB3A, MOB3C, MON1B, MOV10, MRFAP1, MSI2, MTCH1, MTMR14, MTMR3, MXI1, MYBL2, MYL4, MYO1E, MYO9B, MYT1, MZF1, NAA80,
NAPSA, NATD1, NBR1, NCAPD2, NCAPD3, NCAPH, NCEH1, NDE1, NDEL1, NDOR1, NDST2, NEDD4L, NELFE, NFIX, NFYC, NINJ2, NPC1, NPIPB7, NPL, NPLOC4, NPRL3, NR1H2, NR2C2, NRBP1, NSD2,
NUCB1, NUDT4, NUMA1, NUTM2D, NXF1, ODAD4, OGDH, OPTN, OR2W3, OS9, OSBP2, OTUD5, P4HA2, P4HA3, PABIR1, PAFAH1B1, PAK4, PARP12, PCBP1, PCK2, PCNT, PCNX3, PDPK1, PDZK1IP1, PEAR1,
PEDS1, PHF12, PHF13, PHF19, PHF21A, PHF8, PHLPP2, PHOSPHO1, PI4KA, PI4KB, PIGO, PIGQ, PIGS, PIK3R1, PIM2, PIP4P1, PIP5K1C, PITPNA, PKD1L3, PKMYT1, PLA2G6, PLEKHM1, PLEKHM2, PLK1, PLOD3,
PNPLA2, PNPLA6, PNRC1, POLD4, POLL, POLR3C, POMGNT2, POTEF, PPIP5K1, PPME1, PPP1CA, PPP1R11, PPP1R15A, PPP1R9B, PPP2R5D, PPP6R1, PPY, PRAMEF18, PRCC, PRDX2, PRG2, PRKAB1, PRKD2, PRR5, PRRC2A,
PSAT1, PSKH1, PSMF1, PSRC1, PTGES2, PTGES3, PTK2B, PTMS, PYCR2, PYGO2, QSOX2, R3HDM2, R3HDM4, RAB11FIP4, RAB1B, RAB3IL1, RAB5B, RAB5C, RAB6B, RAB7A, RAD23A, RAD54L2, RALGDS, RANBP10, RANBP3,
RANGAP1, RAP1GAP, RAPGEF2, RBM38, RBSN, RCCD1, REEP4, RELA, RETREG2, RFFL, RFNG, RFX1, RFX2, RHBDD1, RHBDD2, RHCE, RHOG, RIOK3, RIPOR3, RMDN3, RNASE1, RNASEK, RNF10, RNF11, RNF123,
RNF138, RNF144A, RNF167, RNF187, RNF19B, RNF214, RNF26, RNPEPL1, RORA, RRAGA, RSAD2, RXRA, RXRB, S100A10, SAMD1, SAMD4B, SAP130, SBF1, SCAF1, SCAMP2, SDSL, SEC14L1, SEC14L4, SEC16A, SEC24C,
SEC62, SEMA4B, SESN3, SETD1B, SF3A1, SFTPA2, SGMS1, SH2B3, SH3GL1, SHARPIN, SHC1, SHISA5, SIAH2, SIDT2, SIK2, SLC10A3, SLC18B1, SLC1A5, SLC22A23, SLC22A4, SLC22A5, SLC25A37, SLC25A38, SLC25A39, SLC25A42,
SLC25A44, SLC29A1, SLC2A1, SLC30A10, SLC35A4, SLC35E1, SLC35E2B, SLC35F6, SLC36A1, SLC41A3, SLC43A1, SLC44A2, SLC48A1, SLC4A1, SLC4A2, SLC6A8, SLC6A9, SLC7A1, SLC7A5, SLC9A8, SLFN14, SLX4, SMAP2, SMARCC2, SMCR8,
SMIM5, SMOX, SMPD4, SMTN, SNX15, SNX29, SOX6, SPECC1, SPPL3, SPTB, SREBF2, SRF, SRGAP2, SRGAP2B, SRSF8, SSBP3, ST3GAL1, ST6GALNAC4, ST6GALNAC6, STAM, STAU1, STEAP3, STK24, STK40, STMP1,
STOM, STRIP1, STRIP2, STRN4, STX2, STX5, STXBP2, SUGP1, SUN2, SUPT6H, SUSD6, SUV39H1, SYNE3, SYT15, SYVN1, SZRD1, TAB3, TAC4, TACC3, TADA2B, TADA3, TAF6, TAL1, TANGO2, TAPBP,
TBC1D10B, TBC1D13, TBC1D17, TBC1D20, TBC1D22B, TCF20, TCF7L1, TCP11L2, TENT5C, TEPSIN, TERF2IP, TESK2, TET3, TEX261, TFDP1, TFDP2, TFE3, TGM2, TJAP1, TK1, TLE4, TLN1, TLN2, TMCC2, TMEM11,
TMEM115, TMEM127, TMEM131L, TMEM140, TMEM175, TMEM179B, TMEM63B, TMEM86B, TMEM94, TMOD1, TMOD2, TMPPE, TMUB2, TNFAIP8L2-SCNM1, TNIP1, TNK2, TNPO2, TNRC6B, TNRC6C, TNS1, TNXB, TOM1L2, TOP6BL, TOR2A, TP53INP2,
TPRG1L, TRAK2, TREML2, TRIM11, TRIOBP, TRPV5, TSC2, TSC22D2, TSC22D3, TSC22D4, TSG101, TSKU, TSPAN5, TSPO2, TSPYL1, TSSK3, TTL, TTPAL, TUBA4A, TUBG1, TXNDC11, TXNRD2, U2AF1L4, UBALD1, UBALD2,
UBAP1, UBAP2L, UBE2C, UBE2L6, UBE2O, UBE2S, UBE2V1, UBE3B, UBE4B, UBL4A, UBN1, UBOX5, UBR4, UCP2, ULK1, USP19, USP22, USP25, USP4, USP42, VAC14, VANGL1, VCF1, VCL, VPS11,
VPS13B, VPS28, VPS37C, VPS39, VRK3, WASF2, WBP2, WDR62, WDR91, WDTC1, WHAMM, WIPF2, WIPI1, WIPI2, WNK1, WWC3, WWP2, YARS1, YIPF3, YPEL3, YPEL4, YPEL5, YWHAH, YY1AP1, ZBTB18,
ZBTB22, ZBTB7A, ZC3H3, ZC3H4, ZCCHC2, ZDHHC12, ZDHHC5, ZER1, ZFAND3, ZFPL1, ZFYVE1, ZMIZ1, ZMIZ2, ZMYND8, ZNF335, ZNF384, ZNF592, ZNF687, ZNF746, ZNF764, ZNF777, ZNFX1, ZSWIM1, ZSWIM8, ZZEF1
